# 7d FFB

Organism: Rattus norvegicus
Source: Enrichr library TG GATES 2020
Set type: genes differentially expressed in rat or human cells and tissues after a compound
Resource: https://toxico.nibiohn.go.jp/english/

Genes (1471):
C5h1orf210, Vegfb, Naa20, Smad7, Arhgef28, Anapc2, Vcl, Clpp, Gstp3, Rnf39, Tmtc1, Sorbs1, Mrpl51, Slc25a21, Abtb3, Ergic1, Cxcl1, Agtr1a, Sh3bgrl2, Ctsd, Aifm2, Slc16a12, Mospd2, Lcat, Hdgfl3,
Ugp2, Hlcs, Slc20a2, Flot2, Ca5b, Stk10, Nceh1, Bcl6b, Slc15a3, Vnn1, Tcirg1, Apob, Trub1, Ech1, Bex3, Rpf2, Fdps, R3hdm2, Ltc4s, Nip7, Zfp68, Zwint, Aldh1b1, Kdr, Sppl2a,
Abitram, Mrpl15, Lactb2, Ppp1r3b, Spon2, Stab1, Aldh1l1, Ldha, Nif3l1, Rdh7, Lix1l, Tfpi, Whamm, Prkce, Rab30, Elmod3, Pdcl3, Adora2b, Trim37, Chek1, Hspd1, Gpkow, Tnfrsf9, Dab2, Trappc4,
Wipi1, Lrp5, Plekhd1, Dbi, Il17ra, 2610008E11Rikl, Cd302, Mrpl35, Apon, Angptl2, GM50478, Isoc2b, Lyrm2, Ptprk, Pygl, Ugt2b15, Ssu72, Elovl6, Ucp3, Cfh, Slco1b2, Tcerg1, Vps37b, Pah, Ehhadh,
Cyb5b, Vdac2, Slc10a2, Plin2, Eci1, Pdrg1, Fads2, Slc27a2, Hsd17b4, Slc39a10, Gopc, Dag1, Hscb, Fkbp5, Stk24, Comtd1, Csad, Lpcat3, LOC134484068, Hsd11b1, Tnfrsf1b, Amotl2, Mpc1, Adam15, Ppan,
Ash1l, Smco4, Rdx, Loxl2, Rdh5, Cav2, Nbn, Slco1a4, Pdxdc1, Bckdha, Slc25a42, Csf1r, Gale, Tp53rkb, Enpp3, Slc28a2, Slc22a30, Slc2a2, Bmp8a, L3hypdh, Cdc42ep1, Dyrk2, Psmg3, Rab9a, Angptl4,
Akap5, Arfgap3, Psma2, Nipal2, Gpatch1, Aldh1a1, Uros, Nkain1, Ca5a, Apool, C1rl, Abhd14a, Ttc8, Prss32, Wdr18, Gnpnat1, Pex19, Psmb7, Mtmr11, Zranb3, Tef, Reln, Fastkd2, Btbd1, Zscan5b,
Crot, Arpc1b, Ten1, Pex11a, Ccdc90b, Mbl1, Fgf1, Pank2, Cyp2u1, Acadvl, Rnf6, Nsmce1, Rgl1, Caprin1, Ets1, Otub2, Tp53i13, Ociad2, Eepd1, Tfec, Cry2, Dio1, Asb5, Alg8, Acat1,
Ctss, P2ry2, Klkb1, Clec2d2l2, Pfkfb1, Slc30a1, Slco1a6, Vwa8, Armc9, Ddhd2, Maob, Hdc, Abcc8, Hsdl2, Tspan13, Cyp4a1, Appl1, Sgms1, Tnfsf13, Zfp955a, Avpr1a, Cryl1, Tspyl4, Abhd6, Crem,
Pla2g2d, Ccni, Ddx28, Mtmr7, Glyat, Zbtb20, Ldhd, Acot7, Emc8, Igfbp3, Ccdc86, Kgd4, Slc4a4, Etnk1, Hexim1, Mycl, Nhlrc2, Adamts9, Cd68, Mef2d, Atp8a1, Malsu1, Cyp2t1, Dusp22, Cdh17,
Ifrd1, RT1-Db1, Odf2l, Wwc2, Gadd45g, Wdr45, Aco2, Gpcpd1, Hsd17b2, Akr7a3, Slc25a38, Nectin3, Rbl2, C13h2orf76, APOO-PS, Bloc1s6, Gramd2b, Apeh, Ltbp4, Plin5, Rbm47, Ifitm1, Pkdcc, Arl6ip1, Gclc,
Nags, Ica1, Colq, Dipk2a, Tm7sf2, Zbed3, Hadhb, Arhgef19, Alcam, Nfyb, Nqo1, Micall2, Syf2, Ablim1, Crip2, Sec63, Ca3, Raph1, Bmp5, Cndp2, Rpain, Fabp3, Rangrf, Kif16b, Cgn,
Lysmd2, Sbk1, Pex16, Mylk, Mmd2, Slc2a1, Fndc3b, Mrc1, Ptgs1, Aopep, Tmem106b, C5l1, Rnf144b, Apoa1, Pdia5, Klhl2, Zmym1, Prrg4, Pgrmc2, Htatip2, Arid4a, Ssx2ip, St6galnac4, Prxl2c, Ttc36,
Tgm2, Riox2, Fabp2, Castor2, Cenpf, Adipor2, Osbpl8, Cidea, Lynx1, Txnrd3, GM44505, Olr59, LOC501038, Slc38a3, Sec61a2, Ptgr2, Gpr155, Samm50, Opn3, Glyctk, Abca8a, Nr2c1, Pnpla3, F5, Slc12a7,
Aif1, Fitm2, Cd276, Cblc, Usp10, Tusc3, Slc17a4, P2rx5, Uqcrc1, Ywhaq-ps1, Ubxn6, Tmem97, Marveld1, Acadsb, Ptrh2, Tfam, Calr3, Mab21l3, Nudt2, Ipo5, Itpr1, Hjv, Slc6a6, Bcor, Zfp322a,
Thg1l, Slco3a1, Acaa2, Slc7a7, Dhrs7, Rbp1, Smc2, Sh2d4a, Lyz2, Tek, Dgat1, Adgrg2, Apex1, LOC102550606, Cadps2, Suclg1, Nr1i3, Lcnl, Rtca, Kcnk5, Mgat4b, Mgme1, Dcxr, Topbp1, Ppp2r2d,
Entpd5, Slc26a1, Nox4, Zfp618, Plpp3, Cyp2j3, Aig1, Rxrg, Ahctf1, Mrpl49, Tbl1xr1, Vma12, P2ry14, Tmem42, Rdh10, Luc7l2, Slc25a20, Dpy19l4, Cr1l, Abhd11, Rhob, Atp2a2, Sema6a, Ero1b, Smim20,
Atoh8, Enpp1, Nol8, Ciao2b, Inhbe, Chrna2, Slc13a4, Gart, Leng1, Qpct, Srd5a1, Tlcd4, Hmgcr, Ivd, Nrbp2, C8a, Ptgfrn, Hpf1, Maf1, Nt5e, Vopp1, Sgcb, Ifitm3, Abcc3, Ppp4r2,
Tgoln2, Polg, Ptms, Ccdc28b, Adam22, Slc17a3, Cript, Chmp1b, Bche, Nnmt, Tmem204, Anxa6, Timm22, Fbxo33, Slc22a5, Mterf2, Stard4, Hs6st1, Nsun4, Nat8, Ecm1, Fgfr2, LOC102546784, Zfp422, Tslig2,
Ccdc80, Rad23a, Mipep, Ang, C1qa, Pxdn, Gucy1a1, Peli2, Lama3, Josd2, Dcaf6, Nudt6, Man1a2, Timm10b, Acadm, S1pr1, Adh4, Il18, Slc31a1, Gyg1, Dynll2, Foxn3, Abca4, Bcl11b, Rbbp8,
Khk, Tyro3, Map2k6, Ctdsp2, Pxmp4, Tfpt, Eci2, Dpt, Sulf2, Ptprm, MUP8, Insig2, Klf10, Cxxc1, Snx21, Fads1, Rbl1, Xiap, Ccdc25, Acot1, Serf1, Thnsl1, Nim1k, C1qb, Nol3,
IGHM, Nrros, Asf1a, Nr1d2, Tkfc, Trdmt1, P2ry1, Dhtkd1, Mrpl50, Osgepl1, Slc25a45, Lox, Coq7, Lsm11, Aspm, Zfp612, Adh7, Mdh1, Ctps1, Riox1, Asns, Slc6a20b, Tmem14c, Utp20, Phtf2,
Slc66a3, Immt, Det1, Jcad, Lyplal1, Tead1, Tor1aip2, Osgin2, Bmf, Tmsb4x, Cyp4v3, Sh3bp4, Shank2, Hectd1, Klf11, Mmp14, Srd5a3, Igfals, Tcn2, Asgr2, Btbd10, Vps45, Pdcd4, Slc16a6, Abcg1,
Cdca7, Nsd3, Rp2, Cltb, Psd3, Aldh1l2, Adtrp, Trmt1, Psmc4, Lrrc8c, Hebp2, Ndufa3, Capg, Extl1, Col18a1, Tbrg4, Lrat, Slc41a2, Apln, Ctsc, Coq10a, Me3, Akr1c14, Scd, Hibch,
Lpl, Aqp3, Serpind1, Lin7a, Nfib, Slc25a10, Id2, C1S1, Gne, Zfp36l2, Sult2b1, Fgl1, Aqp9, Ndufa7, Mfap3, Faxdc2, Zfp655, Ino80c, Hmgcl, Gspt2, Decr1, Ghitm, Ttk, Pck1, Tmem120a,
Rasgrp3, Gmpr2, Dnajb5, Ces1c, Sec24d, Nopchap1, Cfi, Bbox1, Niban1, MFAP1B, Nmd3, Miga2, Gca, Map1lc3a, Fmo4, Gde1, Mrps2, Slc25a13, Casp4, Mrpl45, Cd163, Rcl1, Trmt6, Cyp3a18, Ppcs,
Bfar, Lepr, Zfp202, Nudt13, Urad, Dpp8, Nherf1, Il33, Cyp2d4, Nap1l1, Ppp1r14a, Gadd45a, Selenop, Gchfr, Parp14, Fam89a, Rimkla, Clec4a3, C1qbp, Yars2, Slc23a2, Apoa4, Fdx2, Slc60a2a, Tnfrsf1a,
Mrpl32, Gprasp2, Elovl1, Timm9, Psma1, Papss2, Prrc2a, Gnpat, Abhd15, Upk1b, Sgf29, Zeb2, Acsm3, Pdgfc, Sez6, Anxa7, Zfp414, Orc3, Eef1akmt1, Top2a, C5h1orf50, Rogdi, Pkhd1l1, Cyp1a2, Adora1,
Wsb1, Srpk1, Pbxip1, Oga, Tmem268, Acbd4, Iars2, Fgfr3, Xrcc5, Zpr1, Tyms, Plekhb1, Ackr4, Bmp4, Slc22a25, Agpat3, Nfe2l1, Foxp2, Gnai3, Mbp, B3gnt2, Glrx3, Stard5, Scarb2, Gsap,
Rbp7, Slc34a2, Cyp17a1, Mup4l1, Mrpl1, Nt5c3b, Gpr108, Lman1, Sult2a6, Lonp2, Adcy10, Acot9, Dstl1, B3glct, Tnfaip3, Fzd4, Cyp7a1, Xk, Lima1, Amacr, Vasn, Arhgap25, Rpp21, Cxhxorf38, Psmc5,
Kti12, Zmynd11, Cmya5, Ppa1, Hmgcs2, Xylt2, Psmb8, Cox14, Col4a5, Cmbl, Cldn25, Klhl18, Hexim2, Pdgfra, Tma16, Wipf1, Gtf3c3, Hnf4a, Sdc2, Pla2g4a, Nr1d1, Shb, Pklr, Il11ra1, Kcnj15,
Myo5b, Styxl1, Rtn4, Saxo4, Acot8, B2m, Cops7a, Hsd11b2, LOC100912469, Mrpl24, Gsta3, TIC1, Aldh3a2, Qprt, Mcrip2, Gprasp3, Adgrf5, Dap, Grin2c, S100a10, Gjd3, Aspg, Bbs2, Abhd4, Fam117b,
Tp53inp2, Ltbp1, Gfra3, Awat1, Hacl1, Coq5, Lrp3, Stat3, Cep70, Arap1, Sugct, Nifk, Fam20b, Icoslg, Prodh1, Psmd12, Abcc6, Htra1, Hip1r, Msh3, Neu2, Ndufs7, Sult1c2a, Trmt61a, Dpy19l3,
Prkcb, Sel1l, Tpst2, Popdc2, Elp6, Gpd2, Sun2, Rbpms, Npl, Crybg2, Prmt5, Kitlg, Osbpl1a, Thumpd3, Rnft1, Fgl2, Rgs16, Dhrs4, Abhd12, Ppat, Tmem147, Atp11a, Lgmn, Mims2, Rcan2,
Diablo, Mrpl47, Stard13, Ass1, Hsd17b10, Rimoc1, Srsf6, Cdh2, Spg7, N4bp2, Arpin, Ppp1r14c, Plxnb1, Itgal, Arhgap26, Pctp, Mrpl22, Mpeg1, Myc, Naga, Acad10, Hspb1, Abcb1a, Hspa4l, Pter,
Abcb9, Tcp11l2, Hecw2, Irx1, Pdss2, Idi1, Folr2, Slc3a2, Psma7, Pth1r, Dpyd, Emilin1, Dtd1, Bcl3, Chchd3, Kifc1, Cd99l2, Lmo7, Gramd1b, Ppia, Ahsa1, Tsku, Gpt2, Atp13a5, Cry1,
Abat, Klf2, Trim2, Ptprj, Rbms3, Hacd2, St3gal1, Trmt10b, Abcc2, Vldlr, Krt23, Praf2, Timm17a, Pdgfrb, TCPM1, Bscl2, Sin3b, Ca1, Mlec, Xdh, Rabggtb, Pm20d1, Adh1c, Enc1, Coro2a,
Pde8a, Ffar2, Pld4, Metap1d, E2f2, Flii, Hyou1, Esm1, Susd2, Pdk4, Pld1, Krtap1-5, Apol9a, Slc45a3, Ift57, Stn1, Apoc2, Fcgrt, Rbp2, Lrrfip1, Acot4, Mrps18b, Mindy1, Cmss1, Scrn2,
Corin, Pitrm1, Spmip11, Homer2, Piezo1, Tmem37, Gcdh, Inmt, C1qc, Aoc1, Dao, Tbccd1, Ipo11, Ift25, Impa2, Stac3, Tcf19, C1h10orf143, Tomm5, Gfra1, Ephx2, 6430548M08Rikl, Cdkl2, Angptl3, Agmo, Stard3nl,
Psmd14, Myo1c, Cct6a, Lrpprc, Nr3c1, Mrps34, Clybl, Czib, Zyg11b, Ceacam1, Tsc22d1, Per2, Mgll, Slc12a2, Por, Pelo, Gpld1, Nav2, Ypel3, Dpys, Psmd2, Mafb, Fbn1, Exosc4, Chkb,
Rtn4rl1, Gcgr, Asph, Aco1, Col13a1, Ablim3, Stambpl1, Pcdh18, Mmp24, Tspo, Nmt1, Lmtk2, Acad11, Rrp1, Epcam, Slc22a8, Abhd2, Apom, Ppp2r1b, Kng2, Slco2b1, Fbxo21, Cyp20a1, Acads, Tnfaip2,
Cnpy4, Fmo1, TPRGL, Smpdl3a, Ptpa, Haao, Dmac2l, Fn3k, Atxn7, Tent4a, Acp3, Aqp8, Pdxp, Fetub, Nucb2, Mamdc2, Cpq, Acot2, Nabp1, Fcgr3a, Selenow, Bspry, Rnd2, Knstrn, Rnf19a,
Serpina4, Glrx2, Slc43a1, Apip, Il1rap, Cyp3a9, Shisa3, Cmtm6, Ogdh, Echdc1, Ucp2, Plbd1, Mecr, Slc2a5, Pik3c2g, Chchd6, Stip1, Mlycd, Cct2, Rida, Tmem184c, Itpr2, Cd47, Gpc4, Abcg2,
Atf5, Cpt2, Acot12, Man1a1, Tfrc, SUPT3, Kat2b, Afg1l, Psmb3, Fmnl2, Chic1, Mterf4, Aass, Oxsm, Chpt1, Acyp2, Slc46a1, Apoa5, Irak1, Atg10, Adsl, Mrto4, Islr, Slc8a1, Cct8,
Timcc, Apoc3, Rad51b, Plau, Decr2, Creb3l3, Axl, Gpx2, Inhba, C2cd2, Acot3, Hyal3, Bkgd, Rcan1, Adra1b, Il1r1, Cbx1, Ptges2, Cpne8, Vezt, Mdfic, Tmem163, Phlda3, Chchd10, Sik2,
Pgam5, Ly75, Kntc1, Epn2, Pm20d2, Pmm1, Pik3ap1, Gls2, Vipr1, S100g, Hpgd, Lipe, Eif4ebp1, LOC102557498, Pde4b, Cyp4f1, Stra6l, Ddc, Atp11c, Acy3, Slc37a4, Serpinf2, Gzma, Arsb, LOC102554026,
ALDR5, Glt1d1, Itih4, Rtn4rl2, Tet2, Pdhx, Pam16, Abhd5, Anxa3, Zfp518b, Cgnl1, Gatc, Arl6, Tafa2, Smoc1, Jam2, Mybbp1a, C2cd2l, Psmg2, Gsdmd, Ggta1, Slc25a15, Dennd2d, Cks2, LOC100910424,
Aqp7, Nfat5, Acsm5, Klrg1, Axin2, Cmtm8, Pdcd7, Zdhhc2, Grb10, Myrf, Cyp39a1, Slc29a1, Txnip, H2ax, Gar1, Tbc1d31, Acsl3, Zkscan1, Cyp2j4, Cyp4a8, Marcks, RT1-S3, Pabpc4, Aldoa, Pold3,
Acadl, Gpr146, Gulo, Csrp2, Mgat2, Fcna, Fgfr4, Usf3, Alg9, Ugt2b34l1, Tnrc6b, Fbxl4, Coa5, Clec14a, Adss1, Clmb, Smc6, Spink1, Nob1, Oaf, Il2rb, Rbx1, Rnf103, Sardh, Snx10,
Parvb, Smpd3, Gpatch4, Zbtb44, Steap4, Adig, Fyb1, Adrm1, Apol7a, Pcsk6, Rab40b, Ccnd2, Cystm1, Crat, Ahnak, Lpgat1, Emc2, Pnpla8, Aldh2, Eif1b, Nap1l3, Prelid2, Srsf10, Pank1, Slc35a3,
Ptprb, Ptprc, Ptprn2, Rin3, Pdxkl1, Il1b, Rpusd3, Zfand2a, Atp2b2, Baat, Gas6, Ncapg2, Nupr1, Hao2, Cpt1b, Gnat3, Coro7, Sdc1, Drc3, Adck5, Grpel1, Prkab1, Rapgef5, Obp3, Twsg1,
Hnrnpa1, Ergic2, Acmsd, Cds1, Slc22a1, Nrep, C20h6orf136, Akr1c3l1, Gaa, Cd46, Mrps18c, Pcmtd1, Tysnd1, Polr2e, Coq3, Rprm, Fbxo45, Xpnpep2, Ttc7a, Nherf2, Hsp90ab1, Smarca2, Mmp2, Cpt1a, Lztfl1,
Lamc2, Sdc4, Esr1, Thop1, Slc30a10, Cd5l, Znrf3, Prmt7, Slc12a3, Galk1, Mpc2, Psmd6, Slc25a4, Hdhd3, Serinc2, Antxr2, Nfkbiz, Tstd3, Chd9, Sorl1, Cyp4f6, Tyk2, Cth, Alpl, Cacna2d3,
Phf19, Ptprf, Hadha, Fgf21, Timm21, Npdc1, Cklf, Slc6a8, C8h11orf65, Usp11, Tnfrsf12a, Mrpl17, Slc27a1, Abhd16a, Pradc1, Slc16a1, Ccdc62, Fkbp3, Pip4p2, Mgmt, Slco1a1, Acsl4, Ndufv3, Hmgcs1, Fam149a,
Fmo3, Slc39a8, Tpd52l2, Miox, Myo1b, Dact2, Znrd2, Dhdds, Ripply1, Slc27a5, Sdf2l1, Slc25a48, RGD1559600, Scnn1b, Colec12, Fsaf1, Dab1, Zdhhc23, Dnajc12, Polr1e, Emc6, P4hb, Ipo4, Neurl1, Isyna1,
Tango2, Elapor1, Adgre1, Acbd6, Rrbp1, Rrs1, Serpina11, Tmem38b, Copg1, Pex11g, Apbb1ip, Tshz1, Pcyox1, Mrpl38, Gstm2, Cyp2f4, Cpsf6, Eif1ax, Dusp1, Cldn14, C11h21orf91, St6gal1, Pkib, Rock2, Ociad1,
Mcf2l, Palmd, Prune2, Il7r, Zswim6, Siglecf, Zfp207, Dlc1, Psmd13, Abhd1, B4galt1, Cxcl12, Cd1d1, Psmb10, C2h3orf80, Sybu, Me1, Adgrv1, Commd6, Cd14, Rhof, Rpl23a, Acacb, Psma4, Fhit,
H6pd, Rcbtb1, Cabcoco1, Slc25a12, Cyfip2, Agxt, Atosa, Akap7, Blm, Serpina7, Pon3, Ier3, Ankh, Wfdc3, Fabp7, Atxn7l1, Exph5, Slc5a3, Ugt2b1, Tent5c, Rhbdf1, Hspe1, Ccl6, Cyp4a3, Upf3b,
Plcb1, Slc24a3, Zcchc14, Crim1, Lgalsl, Rph3al, Cct4, Ehd3, Csrp1, Aldh5a1, Myo18a, Kmo, Pla2g6, Tlr8, Myo10, Hes6, Rnase4, Apcs, Agmat, Lrtm2
